BRD-K93215584_-666_MCF7_24.0_h_10.0_um
Homo sapiens, Harmonizome dataset LINCS L1000 CMAP Signatures of Differentially Expressed Genes for Small Molecules

Set type: small molecule perturbation
Association: gene-small molecule associations by differential expression of gene following small molecule perturbation
Measurement: gene expression by L1000 assay

Increased expression (73):
SLC67A1, AQP1, IL1RN, FCGBP, TWF2, DUOX2, SQLE, CDC42EP3, NSDHL, CLDN3, PAWR, SLC6A8, IGFBP4, SCD, DDIT4, H2BC21, OLFM4, TSKU, TNNT1, FADS2, MLPH, GRN, FOXO3, DUSP1, FDFT1,
INSIG1, NUCB2, GDF15, NEU1, HMOX1, IGFBP6, DUSP4, EBP, FOS, PCP4, RAP1GAP, G6PD, VAT1, HBB, CD24, ALDOC, MSMO1, CTSL, ZFP36L1, ELOVL6, LDLR, 1060P11.3, SLC2A6, TIMP1, FDPS,
PHGDH, FADS1, PON3, SOX9, CYP51A1, CHGB, CAPG, SLC16A6, SEZ6L2, CDKN1A, ID4, ACLY, HMGCS1, SQSTM1, FHL2, ASNS, DHCR7, GADD45A, WIPI1, PSAP, BHLHE41, CD55, AZGP1

Decreased expression (35):
- EED (embryonic ectoderm development)
- POSTN (periostin)
- ANP32E (acidic nuclear phosphoprotein 32 family member E)
- CCNB2 (cyclin B2)
- NCAPD3 (non-SMC condensin II complex subunit D3)
- DNAJC15 (DnaJ heat shock protein family (Hsp40) member C15)
- CCNA2 (cyclin A2)
- PPIF (peptidylprolyl isomerase F)
- NAT1 (N-acetyltransferase 1)
- MAD2L1 (mitotic arrest deficient 2 like 1)
- CKS1B (CDC28 protein kinase regulatory subunit 1B)
- HLA-DQA1 (major histocompatibility complex, class II, DQ alpha 1)
- CCNE2 (cyclin E2)
- EFEMP1 (EGF-like fibulin extracellular matrix protein 1)
- BIRC5 (baculoviral IAP repeat containing 5)
- HLA-DQB1 (major histocompatibility complex, class II, DQ beta 1)
- TOR1A (torsin family 1 member A)
- CDK1 (cyclin dependent kinase 1)
- WWTR1 (WW domain containing transcription regulator 1)
- HACD2 (3-hydroxyacyl-CoA dehydratase 2)
- UBE2C (ubiquitin conjugating enzyme E2 C)
- COL3A1 (collagen type III alpha 1 chain)
- COMMD8 (COMM domain containing 8)
- KIF20A (kinesin family member 20A)
- CHORDC1 (cysteine and histidine rich domain containing 1)
- GHR (growth hormone receptor)
- KIF14 (kinesin family member 14)
- CSE1L (chromosome segregation 1 like)
- PTDSS1 (phosphatidylserine synthase 1)
- DLGAP5 (DLG associated protein 5)
- APOBEC3B (apolipoprotein B mRNA editing enzyme catalytic subunit 3B)
- ADI1 (acireductone dioxygenase 1)
- PBK (PDZ binding kinase)
- HOXC6 (homeobox C6)
- TOP2A (DNA topoisomerase II alpha)
